Organism: Homo sapiens
Source: CM4AI KOLF21J CRISPRi Gene Perturbation Atlas, Harmonizome

Up-regulated genes (264):
NPFF, PMP2, RASAL3, CIBAR2, TTLL6, KLF5, TRIM55, GOLGA6L4, ABCA6, GLOD5, PCDHAC2, BTC, ZNF835, UGT1A8, OSGIN1, OR5A2, SYCP1, DDX59, PRKCG, AJM1, OR2AT4, CASQ2, COLEC12, TMEM225B, KASH5,
TTLL10, SHE, PDC, FAM167A, TRPM3, CCDC191, MT1G, ZNF750, UBQLNL, PIGN, TMEM183A, ARB2A, REEP1, POU2AF1, KATNIP, ZC3H12B, ALS2CL, TMEM31, CATSPERD, LEP, SLC6A3, ACSF3, ZNF843, S100A4, SLC39A12,
DRP2, CHRNB4, SHISA9, CYP1A2, IGF1, PPEF2, RDH8, POTEI, ENO4, CPE, PLA2G4D, DMBX1, BBS5, PERM1, RAX, GALP, CCDC169, CLCA4, NCAN, GLT6D1, TEX46, LOC124904542, PLA2G2A, RNASE9, ACOT6,
PRH2, BARX1, VN1R1, CCDC42, PNLIPRP1, KCNK4, EXOC3L1, SOST, THAP11, MR1, GIPC3, FBXO47, OR14A16, HTR3B, UTS2B, KRTAP5-5, GPR12, CFAP99, ERCC4, ZNF575, POGLUT2, LHFPL7, PIERCE1, TMEM276, CAMP,
RBP4, USH2A, OASL, KIRREL2, CFB, OR13A1, SPMIP10, CD68, CLEC1A, SLX1B, PVRIG, CARD14, LRRC73, TMIGD1, ABCA4, PCMT1, CPLANE2, PRICKLE4, MSC, SLC15A5, ASB5, RABL6, GOLGA8T, FNDC8, PKD2L1,
TMT1B, SMIM38, SYTL5, HEPN1, ADTRP, NUBP2, H3C3, GRAPL, SLC25A45, GRIN1, MESP1, OIP5, MROH5, SLC61A1, MUC5B, TNNI1, C9orf152, NAB2, C7orf57, KCTD16, ICAM4, NPIPA5, MCMDC2, TMEM185A, PCDHGA12,
ERN2, CHD9NB, KIF17, OR4M2, SLCO2B1, PRDM7, SSTR3, ACSF2, TMEM176A, CRTAM, ISLR2, CFAP210, TCAF2, MVP, GAL, LRRC63, RGPD5, PENK, ZBTB42, ACOX2, PNLIPRP2, ZFP3, RERGL, ASTL, CHRND,
SLC25A31, TFDP2, DENND5A, NTN5, PRIMPOL, ERCC6L, SKOR2, PIH1D2, TPPP3, EGR3, SLC13A1, GSTM2, MZB1, ANKRD10, MALSU1, TMEM86A, EXO5, H1-6, DCBLD1, RAP1GAP, RTEL1, AP4E1, SLC5A7, NPIPB9, RCN1,
ST8SIA4, OR7D2, DPEP2, CD96, WDR1, SNX29, ESAM, PIWIL3, ALPG, NPAS4, NLRP1, ANO3, ERICH6, MED11, ADA2, DRC1, GYPB, TSKU, C1orf162, MDFIC2, TSPAN1, SDK2, COL9A2, ASIC2, SPG7,
CIRBP, XCL1, ANKRD34A, NPY2R, NR1I2, FBLN7, LAMA3, CES3, GPR55, WFIKKN1, NCR3LG1, TMPRSS11F, PLCG2, CELF3, SAPCD1, RAP2B, FGF6, ACKR2, GAL3ST2, SPP2, PIF1, TMOD1, FZD1, PAX5, ITIH2,
FLRT3, C5orf46, CLCF1, HMGCLL1, PSG9, CFAP141, GABRA4, TBATA, HCK, TFG, ECM1, DYNLL1, IGFL2, DDX52

Silenced gene: GGT1
